Gene set: Calcipotriol
Species: Homo sapiens
Database: Enrichr library Proteomics Drug Atlas 2023
Set type: proteins whose abundance changes after treatment with a compound
Resource: https://www.nature.com/articles/s41587-022-01539-0

Up-regulated or higher (140):
AAMDC, ABCB1, ACTG1, ADCK1, ADIRF, AKAP12, ALG10B, ALKBH5, ALYREF, AP4S1, ARSG, BCAR3, BRD8, C2CD4C, CALB2, CALM2, CASKIN1, CBLC, CD320, CDH1, CEBPB, CLTA, CREB3L2, CREBZF, CRLF1,
CRYBG2, CSTF2, CUEDC2, CYP24A1, CYP51A1, DCTPP1, DNAH12, DNPEP, DOCK11, DOLPP1, DSTYK, EFL1, ELOF1, ENO1, ENPP1, ERH, ESAM, FAT2, FBLIM1, FDX1, FGFRL1, FOSL2, GABPB1, GCSH, GDF15,
GEM, GEMIN7, GRK5, GTSF1, H1-5, H2AZ1, HAPLN3, HES1, HGH1, HHEX, HINT2, HOXB9, JDP2, JPT1, JUNB, KIAA1143, KIF1B, KLK6, KLK7, LRFN3, LRIG3, LSM5, LYPD3, MELTF, MRPL50,
N4BP2, NEMP2, NFKBIA, NHSL1, NUDC, PFDN4, PFN1, PGPEP1, PIP, PKHD1, PLAUR, PLEKHG1, POLE3, POLR1D, POLR2M, PRAG1, PRELID3B, PRKCE, PRKCQ, PROSER3, RBX1, RFFL, RGN, RPE, RPL10A,
RPL31, RPLP1, RPLP2, RUSC2, SAYSD1, SDC1, SEMA3B, SEMA4B, SERPINB1, SGSH, SLC30A6, SMAD3, SNTB1, SOX13, SP140, SP140L, SPTA1, SRXN1, STMN1, STMN2, SUMF2, TIMM13, TIMP2, TINAGL1, TM2D3,
TM7SF3, TNFRSF1A, TNFRSF6B, TPM4, TSC22D2, TXNRD1, UBQLN1, UPP1, USP33, VDR, YAP1, ZFP36, ZMYM5, ZNF485, ZNF503

Down-regulated or lower (145):
MRPS18C EPB41L4B ZNF431 FHL1 SNRPB2 MAT1A WWC3 SNRPD1 MGMT RFNG GNG5 ZNF587 GAB1 HIPK3 SOX12 GNAI1 DGKE CALU STRIP2 HNRNPK COX20 ABCA13 FAM117B PET100 UBTD1
ATP2C2 ANKS6 GDA NTN1 FBXW4 GNAI2 PKM PBX3 COL1A2 TBC1D32 JAG1 RNF141 SOX4 FAM171A1 CHCHD6 KMT2B TCP11L1 MYH7 TMT1A NEDD8 ALDH1A1 RARG KMT2C CDKN1A CLU
RAP1B TMUB2 TTLL12 FBXO33 PIGH ZNF296 PPP2R5C TRIM62 NECTIN3 ASXL2 VAV1 NR1D2 PTK6 PLPP3 TRIM29 CILP2 ZNF226 NIPA1 CRIP2 MTHFR ING2 HLA-B CBR3 GNB1 MAP3K12
ADAMTS14 MARK4 HMGN4 DAD1 ATXN1L YIF1B NUDT12 LIN7A FBN3 DDTL ZNF729 SPPL2B CXXC5 MROH6 FZD2 DNAH5 PRXL2C HSBP1 MVB12B MCRIP2 GNPNAT1 PPP3CB SUSD2 STK17B KCNK5
PPP2R2B ZNF414 HPS4 MICOS10 SLC2A1 FGFBP1 BCL2L12 NR1H2 MSX1 PPTC7 CLN3 KRT8 ZIC2 MFAP3L HSPBAP1 CCAR2 ASB7 AREL1 SPPL2A ZBED2 PAFAH1B2 ADAM19 ATP6V1E1 APOBEC3F PRKD3
ADCY5 COQ10B SPEG SLC1A3 MFAP3 CCN3 NOP10 POMP SIAH1 MYT1 ACTBL2 TMED5 MYH6 FKBP1A TTLL4 KLHDC8B AEBP2 GLUL SELENOW TRMT2B
